# LJP005 HA1E 24H-CGP-60474-3.33

Organism: Homo sapiens
Source: Enrichr library LINCS L1000 Chem Pert
Set type: genes differentially expressed after treatment with a drug or compound
Resource: https://clue.io/

Up-regulated or higher (169):
PRSS21, S100A14, FZD5, EPHX1, EXPH5, DHRS3, IDS, SELENOP, GPR37, ANKRD36B, F13A1, PERP, MMP9, LGALS3, MDFIC, IRF6, RGS5, COL5A2, SFRP4, GLT8D2, KCNJ2, CA2, IL1RN, JAG1, EGR1,
EMP1, GULP1, MEIS2, CADM1, CD74, HSD11B1, IL1R1, IL1A, CLU, PCOLCE2, PLPPR4, FMO2, THY1, SCG5, FHL1, SCG2, CAV1, CYP26A1, RNASET2, SULF1, ALDH5A1, P2RX5, NR4A2, BTG2, CSTA,
CAMK2N1, TF, SLC38A1, S100A4, TSPAN7, BLNK, CALB1, GLUL, GPNMB, PCDH17, NOTCH3, STC1, FOXF1, TNNT1, SH3BGRL, NT5E, SRD5A1, CPE, COL6A1, TPBG, GPM6A, MT1E, PTPRC, HTRA1, VEGFA,
ASPN, RCAN2, FCER1G, TPM4, GSAP, ANGPTL2, CFD, TYROBP, SERPING1, HMGN5, CXCR4, SAT1, GUSBP3, ACKR3, ABCA1, ATP2B4, CD84, MXI1, IGFBP5, FBLN1, ESR1, ZNF331, CA1, AQP1, ECHDC2,
COL1A2, ZNF264, NQO1, MAN1A1, EIF5A, GAS6, ARHGAP32, SLC2A3, RGCC, RAB25, BSG, FLT1, H1-2, CYB561, SERPINF1, CRP, CD9, INSR, PTGS1, ENPP2, FGFR3, ZNF91, ADIRF, MT1F, COL3A1,
S100A9, FOLR1, GAB2, PLVAP, GM2A, RBP1, CA12, LPXN, LAMP3, TMPRSS3, S100A8, MEIS1, PTN, CYP2E1, SHANK2, FST, ELANE, METRN, CXCL9, ADH1B, MXRA5, ISYNA1, MMP12, IGFBP2, MEF2C,
MFAP5, ARL4C, CAST, ZBED2, ERBB4, LTBP1, CHI3L1, FGL2, HPGD, FRY, COQ8A, PRKCB, A2M, SELENBP1, CTSZ, SST, SPARCL1, TCF4, GPRASP1

Down-regulated or lower (74):
ABL1 AKR1B10 ALDH1A1 ARG2 ARMCX6 ATP1B1 CCNA2 CLTA COA3 CSE1L CXCL14 CYP1B1 CYTL1 DKK1 DLGAP5 DNAJB1 EIF2S2 FBL FHL2 GLOD4 GNAS GRSF1 HMGCS1 HOXA10 HOXA5
HOXC6 HSPA8 HSPH1 IDI1 IGFBP4 KCNJ16 KIF20A KIF2A KPNB1 KRT10 KRT15 KRT7 LAPTM4B LRP4 LSM6 MARCKS MET NAA38 NEDD9 NTRK2 PACSIN2 PARP2 PCNA PEG10 PRKCA
PSMG1 PTX3 RAE1 RBPMS RNPS1 RRAS2 SCAND1 SNX11 SRGN STUB1 TBC1D4 TCN1 TFPI2 TGFBR2 TIMM9 TIPARP TM4SF1 TNFRSF10B TNPO1 UBAP2 UBE2C USP1 XBP1 XIST
